Organism: Homo sapiens
Source: Enrichr library L1000 Kinase and GPCR Perturbations
Set type: genes differentially expressed after knockdown, knockout, mutation or overexpression of the named gene
Resource: https://clue.io/

Up-regulated or higher (300):
AAK1, ADAM3A, ADAMTS7, ADARB2, ADRA2B, AICDA, ALDH1L1, ALDH6A1, ALOXE3, ANKRD13C-DT, ANKRD49, APBB3, ARHGEF15, ARR3, ASIC2, ASIP, ATN1, ATP5PB, ATRX, ATXN8OS, B3GALT5, BAIAP2L2, BBLN, BCKDHA, BCL2,
BMP2, BMP3, BMX, BTN2A1, BTN3A1, C1QTNF1, C3orf18, CACFD1, CACNA1C, CACNA1E, CACNB2, CAPN10, CAPN15, CBFA2T2, CD40LG, CD68, CDC37, CDON, CEBPE, CEND1, CEP164, CEP41, CEP83, CHMP1B, CHRNE,
CNOT2, COL16A1, COQ8A, CSF3, CSHL1, CTAGE9, CTF1, CXXC4, CYRIB, DEPDC5, DGKB, DHX29, DIP2A, DKFZP434A062, DNAH3, DNASE1, DTWD1, DUSP21, DUX4L8, EFNA2, EFR3B, EIF3J, ELAVL3, ELF4, EMILIN2,
EMX1, EPN1, ERC1, ERN1, ETV2, ETV3, FAM215A, FAM32A, FBXO21, FBXO3, FEM1B, FER, FYCO1, GABARAPL2, GALE, GPR162, GPR45, H2AC15, HAP1, HBEGF, HECTD4, HEMK1, HLCS, HOXB1, HPS6,
HS6ST1, HSP90AB1, HTR1A, HTR2C, ID3, IFNA6, IFT38, IGF2-AS, IGSF9B, IL12RB1, IL16, IL3RA, IPO8, ITGAM, ITPKA, KCNA6, KCNC1, KCND1, KIAA1614, KIF1C, KIF26B, KIR2DL1, KLF11, KLHL28, KLHL29,
KLHL35, KRT85, L2HGDH, LAIR2, LENEP, LINC00474, LINC03124, LOC100093698, LOC100128640, LOC100131532, LOC100506571, LOC157627, LOC399904, LOXL3, LPCAT3, LRRC47, MANEA, MAP2K7, MAP3K7, MAPK10, MAPK4, MAPK8, MAPKAPK5-AS1, MC3R, MECP2,
MED12, MEG3, MFAP1, MGAT1, MGAT4B, MGAT4C, MINK1, MIP, MLXIPL, MMP17, MMP25, MPPED2, MRPS11, MRPS18A, MSRB1, MTM1, MTOR, MTSS2, MYO1C, MYO9B, MYT1, NAIP, NAPG, NCF2, NCF4,
NDOR1, NFATC3, NMRK1, NOTCH3, NPEPL1, NR2F6, NR5A1, NRSN2, NUPR1, NXF3, NXPH3, OASL, OFD1, OR3A3, OSGEP, PAMR1, PAWR, PAX1, PCDHA10, PCDHB12, PDE7B, PDK2, PHF14, PIN1P1, PKD1P1,
PLAC4, PLEKHG3, POTEKP, PPFIA3, PPP1R10, PPP2R5C, PRKACG, PRKCG, PRLH, PSMD5, PSME3IP1, PTPRD, RAD51B, RANBP10, RBFOX2, RCVRN, RFX1, RGS6, RING1, RLF, RNF2, RPAP2, RUBCN, SCN8A, SEC31A,
SEC63, SGCD, SHC1, SIGLEC5, SIGLEC8, SLC12A5, SLC26A1, SLC35E1, SLC38A7, SLC6A7, SMAD5-AS1, SMIM2, SMUG1, SNRNP70, SNTG2, SOX30, SPG7, SREK1IP1, SSTR3, STEEP1, STX16, STXBP5L, SUSD4, SYP, SYT1,
SYT12, TAC3, TAF1, TARS2, TBC1D9B, TBX21, TBXA2R, TEX13A, TLE6, TLN1, TMEM165, TMEM59L, TMEM8B, TNFRSF9, TNFSF11, TNMD, TOX, TP63, TPSD1, TPSG1, TPT1P8, TRIM52, TSHB, TSNAXIP1, TTC38,
TTLL1, TUBB7P, TUBG2, TUT1, UNC45A, VANGL1, VENTX, VWA7, ZFHX2, ZMIZ1, ZNF224, ZNF236, ZNF335, ZNF415, ZNF419, ZNF432, ZNF484, ZNF506, ZNF518A, ZNF606, ZNF654, ZNF81, ZNF814, ZNF821, ZNF862

Down-regulated or lower (300):
ABCB9, ABCD2, ABRAXAS2, ACP5, ACRV1, ADAM17, ADRB2, AGA, AKAP3, AMOT, ANAPC15, ANP32E, ANTXR1, AOC2, AP5S1, APH1B, API5, ARAF, ARL2, ARMCX3, ARNT, ASB13, ASPM, ATF6B, ATOSB,
ATP1B1, ATP2B3, ATP5IF1, AUNIP, BAG4, BHLHE40, BMP6, BMPR1B, BORA, BPNT2, BRF2, BTN1A1, BUB1, BUD31, C11orf21, C11ORF48, C1orf174, CADPS, CAMLG, CASKIN2, CCDC86, CCDC88C, CCL21, CCL24, CCL7,
CD177, CD58, CDC23, CDC6, CDCA8, CDH20, CENPI, CGREF1, CHAF1B, CLK3, CLN6, CNNM1, COPS7B, COTL1, CRNN, CRY2, CSK, CT62, CTNS, CTSD, CYLC1, CYP2F1, CYP3A43, DBR1, DCAF1,
DCAKD, DDX4, DEXI, DIS3, DNAJC11, DPYSL4, DUOX1, DUSP14, E2F1, EDA2R, EDRF1, EIF4EBP2, EIF4G1, EMC3, EMSY, ENDOU, ERCC6L, EVPL, EXOSC2, F12, FAHD2A, FAM204A, FBXL15, FPR2, FUS,
GABPA, GAPDH, GDF15, GIPC1, GLCE, GLI1, GLRX3, GMPS, GP9, GPC4, GPD2, GPR135, GPR31, GPS1, GSN-AS1, HAND2, HAUS5, HCFC1, HLA-DMA, HLA-DRB4, HMGN1, HNRNPUL2, HS2ST1, HSPA4L, HTR6,
IARS2, ID1, IKZF4, IL18RAP, ILKAP, IMP3, JADE2, KCNA3, KCNK7, KDM4D, KHK, KIF18B, KIF24, KIF4A, KIFBP, KLK13, KPNA2, KRT8, KRT84, LARP4, LEPROTL1, LFNG, LMTK1, LOC100129648, LRCH4,
LRRC75B, LTBP3, LXN, MAP6D1, MBD1, MCM2, MDFIC, MEA1, MLANA, MLEC, MPL, MRPL20, MRPS34, MTHFR, MTO1, NADK, NCLN, NCR1, NEK2, NET1, NHEJ1, NIN, NIPA2, NIPSNAP1, NKX2-8,
NKX3-2, NMD3, NOL10, NOL9, NR2C2, NRG1, NSMCE4A, NUP205, NUP50, OR10C1, OSGEPL1, OXA1L, PAAF1, PAK4, PBLD, PDLIM7, PEPD, PEX5, PGM1, PGRMC1, PHF3, PIDD1, PIK3R4, PIWIL1, PKMYT1,
PLK4, PLSCR4, POLR2D, POLR3K, PPIL6, PRAME, PREX2, PRMT7, PRSS1, PSMD4, PSPC1, PTDSS1, PTGDR, PTPRJ, PTPRS, PUF60, PYCR3, RAI1, RAN, RASSF4, RBM34, RCN2, RECQL5, RER1, RIF1,
RMI1, RNGTT, RPLP0, RPLP1, RPS14, RPS2, RPS20, RPS28, RRAGA, SAC3D1, SAP130, SCAMP2, SEC24D, SEMA4F, SETD2, SH3GLB1, SIGLEC7, SIM1, SIRPB1, SLAMF1, SLC16A8, SLC22A4, SLC35B1, SLC9A3, SLIT1,
SMAGP, SMIM14, SNX11, SP3, SPAG9, SPRR2C, SPTBN2, SPTLC2, SQSTM1, STOML2, STX17, SUOX, SUZ12, TACC1, TAOK2, TAS2R7, TFPI2, TGS1, TM2D3, TMEM248, TMPO, TMPRSS2, TNFSF9, TNPO3, TNS2,
TOP3A, TP53TG5, TPI1, TRIM24, TRIP12, TSC22D2, TSPO2, TTC17, TTC28, TUBA4A, TYMS, TYW1, UCHL5, ULBP2, URB2, USP27X, USP49, VEGFB, VSIG10, VSTM4, WNT6, ZCCHC24, ZDHHC6, ZGPAT, ZWINT

Set: GPR64 knockdown 96h A549
